Gene list: BRD-K45399554_CAM-9-027 BRD-K45399554_MCF7_24.0_h_10.0_um
Species: Homo sapiens
Database: Harmonizome dataset LINCS L1000 CMAP Signatures of Differentially Expressed Genes for Small Molecules
Set type: small molecule perturbation
Association: gene-small molecule associations by differential expression of gene following small molecule perturbation
Measurement: gene expression by L1000 assay

Increased expression (74):
- 1060P11.3
- A2M (alpha-2-macroglobulin)
- ADM (adrenomedullin)
- ALB (albumin)
- ATM (ATM serine/threonine kinase)
- AZGP1 (alpha-2-glycoprotein 1, zinc-binding)
- BEX1 (brain expressed X-linked 1)
- CADM1 (cell adhesion molecule 1)
- CASP1 (caspase 1)
- CCND2 (cyclin D2)
- CD93 (CD93 molecule)
- CDC42EP3 (CDC42 effector protein 3)
- CFB (complement factor B)
- CLEC2B (C-type lectin domain family 2 member B)
- COL4A5 (collagen type IV alpha 5 chain)
- CPA3 (carboxypeptidase A3)
- DDIT4 (DNA damage inducible transcript 4)
- DKK3 (dickkopf Wnt signaling pathway inhibitor 3)
- DNAJB6 (DnaJ heat shock protein family (Hsp40) member B6)
- ENTPD1 (ectonucleoside triphosphate diphosphohydrolase 1)
- ESR1 (estrogen receptor 1)
- ETS1 (ETS proto-oncogene 1, transcription factor)
- FN1 (fibronectin 1)
- FZD1 (frizzled class receptor 1)
- GJA1 (gap junction protein alpha 1)
- H2BC5 (H2B clustered histone 5)
- IFI16 (interferon gamma inducible protein 16)
- IFI44 (interferon induced protein 44)
- IGF1R (insulin like growth factor 1 receptor)
- IRAG2 (inositol 1,4,5-triphosphate receptor associated 2)
- KCNJ2 (potassium inwardly rectifying channel subfamily J member 2)
- KCTD12 (potassium channel tetramerization domain containing 12)
- LCN2 (lipocalin 2)
- LPAR6 (lysophosphatidic acid receptor 6)
- LYN (LYN proto-oncogene, Src family tyrosine kinase)
- MAN2A1 (mannosidase alpha class 2A member 1)
- MEIS1 (Meis homeobox 1)
- MEIS2 (Meis homeobox 2)
- NFE2 (nuclear factor, erythroid 2)
- NIBAN1 (niban apoptosis regulator 1)
- NMRK1 (nicotinamide riboside kinase 1)
- NPTX2 (neuronal pentraxin 2)
- NUPR1 (nuclear protein 1, transcriptional regulator)
- OLFML3 (olfactomedin like 3)
- ORM1 (orosomucoid 1)
- PCDH7 (protocadherin 7)
- PEG3 (paternally expressed 3)
- PRUNE2 (prune homolog 2 with BCH domain)
- PTGS1 (prostaglandin-endoperoxide synthase 1)
- RCBTB2 (RCC1 and BTB domain containing protein 2)
- RGCC (regulator of cell cycle)
- RGS5 (regulator of G protein signaling 5)
- SAMSN1 (SAM domain, SH3 domain and nuclear localization signals 1)
- SAT1 (spermidine/spermine N1-acetyltransferase 1)
- SCG5 (secretogranin V)
- SCGB1D2 (secretoglobin family 1D member 2)
- SCGB2A1 (secretoglobin family 2A member 1)
- SERPINA1 (serpin family A member 1)
- SNAP25 (synaptosome associated protein 25)
- SST (somatostatin)
- ST3GAL5 (ST3 beta-galactoside alpha-2,3-sialyltransferase 5)
- STX3 (syntaxin 3)
- SULF1 (sulfatase 1)
- TACSTD2 (tumor associated calcium signal transducer 2)
- TF (transferrin)
- TFAP2A (transcription factor AP-2 alpha)
- TNFSF10 (TNF superfamily member 10)
- TPP1 (tripeptidyl peptidase 1)
- TREM2 (triggering receptor expressed on myeloid cells 2)
- TRIB2 (tribbles pseudokinase 2)
- TRO (trophinin)
- VEGFA (vascular endothelial growth factor A)
- XIST (X inactive specific transcript)
- ZFPM2 (zinc finger protein, FOG family member 2)

Decreased expression (80):
- AK1 (adenylate kinase 1)
- AMD1 (adenosylmethionine decarboxylase 1)
- ANP32E (acidic nuclear phosphoprotein 32 family member E)
- AREG (amphiregulin)
- ARL6IP1 (ARL6 interacting reticulophagy regulator 1)
- ASAH1 (N-acylsphingosine amidohydrolase 1)
- ATMIN (ATM interactor)
- ATP1B3 (ATPase Na+/K+ transporting subunit beta 3)
- CA12 (carbonic anhydrase 12)
- CCL18 (C-C motif chemokine ligand 18)
- CCL19 (C-C motif chemokine ligand 19)
- CCNA2 (cyclin A2)
- CCNE2 (cyclin E2)
- CDC20 (cell division cycle 20)
- CDKN3 (cyclin dependent kinase inhibitor 3)
- CHPT1 (choline phosphotransferase 1)
- CNOT7 (CCR4-NOT transcription complex subunit 7)
- COCH (cochlin)
- CTTN (cortactin)
- CXCL12 (C-X-C motif chemokine ligand 12)
- DCK (deoxycytidine kinase)
- DDX3Y (DEAD-box helicase 3 Y-linked)
- DLD (dihydrolipoamide dehydrogenase)
- DLGAP5 (DLG associated protein 5)
- DNAJB1 (DnaJ heat shock protein family (Hsp40) member B1)
- DTL (denticleless E3 ubiquitin protein ligase adapter)
- EFEMP1 (EGF-like fibulin extracellular matrix protein 1)
- EFNB2 (ephrin B2)
- EGR3 (early growth response 3)
- EIF1AY (eukaryotic translation initiation factor 1A Y-linked)
- EPS8 (EGFR pathway substrate 8, signaling adaptor)
- G3BP1 (G3BP stress granule assembly factor 1)
- GAS2L1 (growth arrest specific 2 like 1)
- GSTM3 (glutathione S-transferase mu 3)
- H2AX (H2A.X variant histone)
- HACD2 (3-hydroxyacyl-CoA dehydratase 2)
- HOXC6 (homeobox C6)
- HSPA4L (heat shock protein family A (Hsp70) member 4 like)
- IARS2 (isoleucyl-tRNA synthetase 2, mitochondrial)
- JPT1 (Jupiter microtubule associated homolog 1)
- KCTD9 (potassium channel tetramerization domain containing 9)
- KDM5D (lysine demethylase 5D)
- KIF14 (kinesin family member 14)
- KIF2C (kinesin family member 2C)
- LACTB2 (lactamase beta 2)
- LYPLA1 (lysophospholipase 1)
- MAGEA3 (MAGE family member A3)
- ME1 (malic enzyme 1)
- MLF1 (myeloid leukemia factor 1)
- NEK2 (NIMA related kinase 2)
- NFIB (nuclear factor I B)
- NR2F2 (nuclear receptor subfamily 2 group F member 2)
- ODC1 (ornithine decarboxylase 1)
- OPN3 (opsin 3)
- PBK (PDZ binding kinase)
- PIK3R1 (phosphoinositide-3-kinase regulatory subunit 1)
- POLE2 (DNA polymerase epsilon 2, accessory subunit)
- PPIF (peptidylprolyl isomerase F)
- PPP3CA (protein phosphatase 3 catalytic subunit alpha)
- PRC1 (protein regulator of cytokinesis 1)
- PRKCZ (protein kinase C zeta)
- PRPF4 (pre-mRNA splicing tri-snRNP complex factor PRPF4)
- PTGDS (prostaglandin D2 synthase)
- PTGES (prostaglandin E synthase)
- RPS4Y1 (ribosomal protein S4 Y-linked 1)
- SHCBP1 (SHC binding and spindle associated 1)
- SLC39A4 (solute carrier family 39 member 4)
- STOM (stomatin)
- TACC3 (transforming acidic coiled-coil containing protein 3)
- TARBP1 (tRNA guanosine 2 -O-methyltransferase TARBP1)
- TFB2M (transcription factor B2, mitochondrial)
- TGFBR2 (transforming growth factor beta receptor 2)
- TNFRSF10B (TNF receptor superfamily member 10b)
- TSPAN13 (tetraspanin 13)
- TSPAN4 (tetraspanin 4)
- UAP1 (UDP-N-acetylglucosamine pyrophosphorylase 1)
- UBE2S (ubiquitin conjugating enzyme E2 S)
- UBL3 (ubiquitin like 3)
- USP1 (ubiquitin specific peptidase 1)
- WDR1 (WD repeat domain 1)
